# CCNYL2

Organism: Homo sapiens
Source: CM4AI KOLF21J CRISPRi Gene Perturbation Atlas, Harmonizome

Up-regulated genes (212):
EXOC2, CAVIN3, TMPRSS11A, DNAAF1, BOLL, PRR15L, ACADS, PHOX2A, NT5C1A, MFAP5, ETV2, OR14A16, CILP, TM9SF2, CD81, ST6GALNAC1, SMIM31, SERPINB5, METTL21C, SEMA3E, SERPINA11, PALMD, GAS2L2, MATCAP2, TONSL,
ABCC11, TUB, TNFSF15, HIC1, MARCOL, RASL10A, TRPV6, VSTM2A, NPPB, TNFRSF13B, ITGAM, PI16, CAMK2B, AMER2, ADAD2, TMPPE, CCN5, CYP2D6, BHMT2, NPY2R, LRRC55, PPP1R14D, CPXM2, EXOC3L1, C2CD4A,
B4GALNT2, CIDEB, CD1C, RAD51AP2, PLEKHG3, ZNF556, LTB, ENDOU, PNRC2, BSPH1, FUT3, APOBEC3A, SPAAR, CLEC3A, S100B, EDAR, PRAP1, CNNM3, SPEM1, C2CD5, LYPD5, KISS1, CYB5B, CCDC126, COX4I2,
MYLK2, BTK, DERPC, STING1, DLX4, RAB8A, CDC14B, C1QTNF1, SHOX2, AADACL3, MISP3, GBP6, APOL6, PLG, MYOT, LMX1B, LETMD1, GARIN1A, ADAM7, PAX5, SREBF2, SCRG1, DUSP13B, EML4, THPO,
PGBDF, KCNS2, SLC22A11, BEST3, EXOC3L4, TTLL11, ATOH7, NMUR2, TAT, CD151, LST1, C4BPA, SLC25A2, APBB1IP, NYX, ASCL5, BAIAP2L1, CABP7, IFITM10, IHO1, MBOAT4, PRAM1, DMRTC1B, PRR33, RTL9,
NRCAM, C22orf31, MYO1E, COL22A1, CCR3, PSG9, MORN5, TRPM5, ZNF652, TMEM156, ALG6, TESC, PCDHA6, TSPAN19, C7, GOLGA6A, ADAT3, SAFB, MAPK13, API5, HAPSTR2, COPA, C9orf152, MSMP, ANGPTL6,
GEMIN4, TRPV5, MXD1, HNF1B, CIMIP4, TESPA1, GSDMC, FAM163A, IQCH, CHRDL2, ATP7B, MR1, STARD6, CCL25, FAP, FCGR2B, ABCA4, HEBP1, PPCDC, HSPBP1, CABP4, LRRC24, KLHDC7B, BTBD16, DOK2,
CA5A, BPIFB2, RGPD3, C8orf90, TEKT5, GML, RELN, TFEC, SERINC4, KRTAP5-11, CFAP97D1, GALNTL5, MTM1, MORC3, PCDHA10, AMIGO3, SMIM12, ERBB4, ADRA1A, TMPRSS12, ZNF804B, ENTPD8, OR2T8, CLEC2A, MAMDC4,
GPR45, PHF3, SMIM32, LOC124900192, BANK1, WNK2, KAZALD1, CDCP2, RPA4, PXDC1, LRRC63, LYNX1
